Aberrant Alternative Huntington Disease GSE79666 1
Homo sapiens, Enrichr library RNAseq Automatic GEO Signatures Human

Study: GSE79666
Set type: genes differentially expressed between conditions of a GEO RNA-seq study

Up-regulated or higher (250):
ELK1, OR7E26P, TMEM236, RGS16, MT1F, MSL2, SIX1, AEN, SOX1, ARX, SP8, NPR3, SERPINE2, FAM181B, TFPI, AHCTF1, STK17B, SIRT1, TOB1, GNRH1, ZNF74, ARID5B, PGA4, ZNF8, TMEM216,
PLA2G4D, DIO3, PCID2, SUPT20H, TAF8, HIF3A, C1orf87, RHOBTB3, HNRNPH1, PKD1L1, NAA16, PHYHD1, LBX1, RBM28, PRPF39, ZNF284, ZNF615, NEUROD1, CNTD1, SEC14L1, IMPG2, FOXD1, MGA, CYP2U1, ZNF30,
MSANTD2, ACP6, ASB7, SCAND2P, NELFA, TRAF3IP2, ITGB4, HOXD10, MT1H, SOX15, GARIN2, SCNN1G, RESF1, IGFL4, ZNF761, ZNF12, C19orf33, MFAP5, KDF1, RAD52, UCP3, ZRSR2P1, GNAI3, PARD3, ZNF614,
PTCH1, EPB41L5, ZC3H12C, HOXA7, POU3F2, KDM6A, TXLNG, GFAP, KCNE4, FZD7, CLDN12, CALML4, LEAP2, CRYGS, XBP1P1, TFAP4, HDAC4, CDKN2AIP, ZBTB8B, PLIN1, GSX1, PLOD2, RP11-124D2.7, PPM1D, DCAF4L1,
ZNF663P, HOXB2, CATSPERB, GLI2, PKN2, LRP2BP, MXI1, NR6A1, USP32P3, POU4F2, IP6K2, DSE, ULBP2, CEACAM19, HOXD9, SLC7A2, SHOX2, ENTPD2, U2AF1, CTD-2583A14.11, EEF2K, GARIN1A, OTP, TRIM13, CHRNA10,
EDN1, C10orf105, KLHL41, ZCCHC8, CLEC5A, PLAGL2, ZFP3, PITPNC1, GYS2, AP000769.1, CP, DLX2, RP3-509I19.1, SETP17, ZNF547, CNOT6, MAK, RAET1K, HOXA10, PARD6B, CCDC150P1, RBBP6, NPIPB9, LMX1B, RERG,
HOXA5, TRIM4, P2RY14, ZNF502, ZNF202, GCNA, EYA3, CUZD1, IQCF1, HS3ST3B1, CILP, RFLNB, CEBPB, PNRC1, HAND2, ROCK1, LRRFIP2, C1orf162, SNRNP48, MID1, LIN7C, LPP, AC002400.1, TRIM52, SLC14A1,
MARK2P9, RBM15, BCL6, ZBTB34, BCL2, DPY19L2P4, PTPN12, TBX6, PAX9, PIP5K1A, SLC10A1, HOXC4, RRN3, LTA, EHMT1, KIF2C, KLHL24, SPRY1, POU4F1, MSS51, TTC28, PPP4R1, EXOSC3P1, CEP152, MUC20,
SLA2, EGFR, EFNB1, LSMEM1, ANKHD1-EIF4EBP3, SMAD4, MSTN, CCNA2, MXD1, FAM229A, MKNK2, THAP2, TMEM238L, HMBOX1, ZHX3, FOXJ1, TNRC6B, CNOT6L, ZNF121, IRF2BP2, RALGAPA2, TBX5, AD000671.6, RP11-578F21.9, ZSCAN26,
RAB43, ZNF799, POGLUT2, HOXB13, DNAAF5, PCF11, CYP4B1, MT1G, AC025335.1, ZNF831, RBM44, TNFRSF11B, PALLD, TOB2, TCP10L, ZNF814, VAX2, ABCD4, PITX1, STXBP4, RNFT1, PPP4R2, HOXB7, HOXC10, ATOH8

Down-regulated or lower (250):
ITFG1, IPO11, ADTRP, FRMPD2, RBM20, MCOLN1, KCNK1, EPDR1, WSB2, RP11-157L3.9, GBA1, SPATA22, TPD52, DIRAS1, RMI2, CINP, CDH22, PLA2G4A, MFSD6, SOWAHB, DHDDS, LYNX1, ENPP6, INF2, SLC67A1-AS,
HMGCR, SPDYE3, PRRG3, GUSBP5, TLN2, CNTN6, SRPRA, FBP2, NAPB, ZNF511-PRAP1, FCMR, NLN, TRDC, MPPED2, SCN3B, NFE2L1, RP11-347H15.1, HR, CFAP161, FSTL4, AHNAK2, DYNC1I1, E2F1, PSMC1P1, LRTM2,
ABLIM3, KRT7, OLFM3, FAM27D1, FAM149A, STYXL2, SMIM43, RGS4, DIRAS2, STYK1, MCHR2, APP, WNT10B, TRIM36, PPEF1, RP11-166N6.1, WNT1, YBX2, ABCC12, ANO3, PCDHAC1, DHRS7C, FDPS, ADAMTS8, ARL4D,
FRG1JP, OR7E47P, RP11-313P13.4, NPW, PLD3, EPHA10, SYP, MRC2, CDCA5, GRM8, SKAP1, POC1A, TFRC, TMEM163, CLSTN1, AGBL4, OR2S1P, DRC2, TDRKH, SACK1H, RRN3P3, SYT4, RAB36, RAP1GAP, ATL1,
ANO10, SQLE, SLITRK1, IDI1, NELL1, IL36R, ZNRD2, PMS2P1, APEH, AGRN, ME3, ARHGEF2, SLC8A2, PHF24, PACSIN1, NPHS1, PRRT2, GAP43, MASTL, RP11-71B7.1, SLC39A10, CA10, EGF, PRUNE2, FBXL2,
CHGB, OR1F1, RP11-834C11.7, HMGCS1, DGKZ, SMIM10L2B, MRPL37, SVOP, IMMT, CHRM1, CRYM, ESYT1, KIRREL2, RP11-462H3.2, COL23A1, FRG1BP, HSF2BP, ST8SIA2, ADGRB2, TAMALIN, AHSG, RTN4, PCSK2, SLC27A4, ANKRD66,
VWA7, RASGRP1, LINGO1, ADRA1D, TMEM63B, ACAT2, SPRN, DRD5P2, DACH1, TAC1, SEPTIN11, MTCH2, ARMCX5, AC007163.1, CDT1, USP5, IQGAP3, INO80B-WBP1, CARD11, RP11-454P7.3, NR4A2, PAK1, TATDN2, NECTIN1, NEUROD6,
FREM3, PNPLA3, SPON2, PI4KA, CCNA1, MAPK8IP3, EXOC3L4, TMEM179, FAM219A, ANKRD30B, RPL12P38, ADAM11, TNFRSF18, POLR3C, TMEM167A, MISP, SULF2, ANKRD20A10P, FLOT2, DGCR5, NRN1, KCNK4, TM6SF1, CBX6, FGFBP2,
SLCO2A1, SLC30A3, SYNGR1, SLC17A7, CD99L2, TVP23C-CDRT4, PRTN3, SMIM10L2A, AP2B1, FABP3, CACNG3, SC5D, HTR6, DOC2A, FGF13, SH3BP5, SLC30A9, OBSCN-AS1, DDN, CCDC87, MAGED1, C12orf42, CYP26B1, C3orf36, RP11-163O19.8,
TMEM38A, CACNA1H, UROC1, TNIP3, PTP4A1, HTR2C, ACACA, VKORC1L1, CALHM1, LARGE1, TNNT3, SKAP2, TMEM200A, DCTN1, AL049829.1, TMEM200B, ABCA3, SEZ6, SHISAL1, ARPP19, HDLBP, VPS41, CAMKK2, VIT, DHCR24
